Pex1-G844D Nmri Mild Zellweger GSE145524 1
Mus musculus, Enrichr library RNAseq Automatic GEO Signatures Mouse

Study: GSE145524
Set type: genes differentially expressed between conditions of a GEO RNA-seq study

Up-regulated or higher (250):
Mmd, St6galnac1, Arhgap18, Pik3c2g, Susd6, Vmn2r29, Sult1d1, Slc25a32, Fmo3, Prom1, Mlxip, Sult2a5, Bche, Rab43, Lnx1, Cyp3a44, Adprh, Gm10985, Uck1, Syce2, Cd163, Mxra8, Ppargc1a, Mettl28, Gm11110,
Fut8, Mmd2, Gm8325, Adamts9, Gm44629, Cyp2b27-ps, Slc16a3, Jdp2, Fnip2, Tmem35b, Gng11, Il2ra, Hlx, Naalad2, Rsph4a, Lpar4, Slc22a29, Mgp, Gstt3, Gypc, Aebp1, Lrrc8c, Arhgef37, Olfml2a, Slc22a26,
Itgb3, Hadh, Htra1, Sema4c, Ccbe1, Camkk2, Selenok-ps7, Mrpl48, Cd300c2, Ldaf1, Hbegf, Rab27a, Sult2a2, Cdkn1a, Cux2, Hao2, Akr1d1, Fcer1g, Lrp4, Aph1b, Tacr1, Zfp52, Slc2a2, Vstm4, Cfap36,
Mup-ps10, Anxa6, Irag2, C030005K15Rik, Peg10, Ints6l, Fam167b, Sbk1, Rad54l, Sfxn2, Dll1, Gm2178, Sdc1, Tet1, Mup-ps12, Cfap53, Rhbdl3, Setd4, Ctla2b, Tnfrsf21, Cers6, Pde6a, Snx12, Lama1, Abcd1,
Amy2a5, Acss3, Cd160, Ptprt, Rasip1, Bmp2, Cfp, Prom2, Orc3, Pkm, Dapp1, Prlr, Mpc2, Slc16a12, Ntn1, Pygo1, Zfp189, Neto1, Gm26992, Runx3, Asb4, Sfmbt2, Ppp1r36dn, Agt, Prelid2,
Cyp2b13, Itga9, Zup1, Dhtkd1, Lipg, Ccl6, Tmem47, Abcd2, Sh3bgrl, Prkch, Elavl3, Kdm6a, Dmd, Map6, Nmnat2, Tmem200b, Flt4, Slco1a4, Dnah2, Cd93, Sall1, Noct, Icam2, AB124611, St3gal5,
Cavin2, Tcn2, Dhrs7, Esrrg, Pxdn, Syap1, Pkhd1, AI607873, Fmo1, Kyat3, Gm15737, Unc79, Fbxl7, Cnst, Dgat2, Mx1, Inpp5d, Aldh4a1, Gpd2, Ptk7, Mfsd2a, Cd47, Dach1, Vsig4, Adgre1,
Tob2, Cog6, Zbed4-ps2, Cotl1, Rel, D130043K22Rik, Ndufa12, Ltbp3, Cmklr1, Zfp952, Klf2, Slc22a27, Sulf2, Hnrnpd, Csf1r, Rab31, Plppr1, Dcaf6, Cyp3a41b, Gm15812, Papss2, Abcc3, Eif2s3x, Dcbld1, Ppfia3,
Slc38a1, Rnf170-ps, Echdc3, Mpzl2, Maob, Cyp17a1, Mipep, Ddx3x, Trp53bp2, Sult1a1, Trim24, Gm14322, Leprot, Abhd2, Lpin1, Kank4, Kdm5c, Tff1, mt-Nd6, Gm45225, Npr3, Apol7a, Smad7, Glb1l2, Emp3,
Sardh, Gucy1a1, Vcam1, Ebf3, Rtkn2, Pira1, Dzip1, Tmem255a, Fbp1, Gm13608, Kif24, Clec4f, Isoc2a, Tlr7, Vav3, Piezo2, Fbxl5, H2-T22, Csnk1g3, Tlcd3b, Spred1, Irf8, Fkbp5, Rnf150, Ecm1

Down-regulated or lower (250):
Ngrn, Phtf2, Rps7-ps3, Ppfibp2, St3gal3, Nhsl1, Mcidas, Mbd2, Myl6b, Igsf5, Rps18-ps6, Klhl24, Cyp4a12b, Zfp322a, Irak2, Ddx19b, Lcmt2, Rnf113a2, Rps18-ps5, Dtwd1, Eif2s3y, Eps8l2, Prox2, Mrpl33, Rassf3,
Enpp3, Nek8, Rnf187, Wdr45, Dnhd1, Selenos, Gm7694, Nr1h4, Slc17a8, Neu1, Rfwd3, Tmem161a, Inhbe, Nat8, 4933427D14Rik, Psme3ip1, C87436, Arsa, Gm15470, Zkscan3, Gm12902, Slc37a1, Apoc2, AI661453, Tdg-ps,
1700001J11Rik, Sumf2, Antxr2, Tmem150a, Cnppd1, Triap1, Fam234a, Nsd1, Lgals8, Zbtb33, Gpank1, Gm7887, Ngdn, Arsg, Txnl4a, H1f10, Ccl25, Nlrp5, Kctd1, Shc2, Echdc2, Prxl2b, Bpgm, 2510002D24Rik, Nicn1,
Jag1, Timm9, Gfus, Rnasek, Rab24, Enpp4, Vhl, Taf13, Pithd1, Cfap68, Iqcc, Wwc1, Abcg2, Fxn, C7, Nudcd1, Eef1g, Fxr2, Simc1, Plekha5, Gm14052, Prrc2b, Gstp2, Utp14a, Kptn,
Ugt2b5, Cul2, Pan2, Itgb2l, Dctn3, Ncoa5, Akr1c12, Lpcat2b, Tbc1d9b, 2200002D01Rik, Csad, Gm12696, Keg1, Tmod4, Sipa1l1, Atpsckmt, Igsf23, Pigc, Gm9531, Tgfa, Aldoc, Rpl27a, Tdg-ps2, Dand5, Kif14,
C4bp, Zfp445, Hdlbp, Cad, Dsg1c, Hectd1, Tchh, Rhox4b, Vcp, Terb1, Atm, Slco1a8, Lamc2, RP24-447D19.3, Capns1, Kctd15, Gm3650, Dcaf12, Zfyve26, Fnbp1l, Rpl35a, Grhpr, Nudt13, Shfl, Pcgf6,
Brap, Gtf2h3, Gal3st2b, Psg29, Traf4, Extl1, Dna2, Kmt5a, Lig3, Pgk1-rs7, Ints3, Fkbp11, Upf3b, Mfsd6, Tyw2, Rbbp5, Ncbp1, Rsph3a, Cyp19a1, Galns, Wdr7, Bbs10, Cyp4a12a, Gm11839, Pard3,
Gja5, Tmem107, Bbx, Tgm4, Zkscan7, Zfp266, Cmc4, Bloc1s2, Zfhx3, Noa1, Gm11478, Mapda, Utp3, Kdm5d, Ncan, Albfm1, Ddx3y, Rbpms, Zfp696, Nox4, Apod, Arl6ip1, Spns1, Grcc10, Chd3,
Rasgrp4, Sec24c, Oaz3, Gm12837, Rps27rt, Dcaf10, Hax1, Rbm42, Stat6, Ugt2a2, Pcgf1, Lyrm2, Gm42791, P2rx3, Gpaa1, Bid, Nubp2, Atp6v0c-ps2, Nop16, Trip4, Uty, Tcaf1, Lipt1, Ociad2, Lysmd1,
Rhobtb3, Gm13607, Rreb1, Nat8f5, 2610024D14Rik, Mroh1, Prkd3, Mthfd2, Gm45234, Gstp1, Deptor, Plekhg6, Ranbp10, Phf21a, Rela, Rabep1, Poli, Iho1, Erc2, Nuggc, Mgrn1, Usp10, Sppl2a, Gm18665, Mtnr1a
